CPC018 PHH 24H-mestranol-10.0
Homo sapiens, Enrichr library LINCS L1000 Chem Pert

Set type: genes differentially expressed after treatment with a drug or compound
Resource: https://clue.io/

Up-regulated or higher (40):
- ADAMTS8 (ADAM metallopeptidase with thrombospondin type 1 motif 8)
- AKR1A1 (aldo-keto reductase family 1 member A1)
- AKR1C1 (aldo-keto reductase family 1 member C1)
- ANKRD46 (ankyrin repeat domain 46)
- ARHGAP33 (Rho GTPase activating protein 33)
- ARHGAP35 (Rho GTPase activating protein 35)
- ARL6IP1 (ARL6 interacting reticulophagy regulator 1)
- ARL6IP4 (ARF like GTPase 6 interacting protein 4)
- BTN2A2 (butyrophilin subfamily 2 member A2)
- CLOCK (clock circadian regulator)
- COA1 (cytochrome c oxidase assembly factor 1)
- CYP2R1 (cytochrome P450 family 2 subfamily R member 1)
- CYP3A43 (cytochrome P450 family 3 subfamily A member 43)
- EFCAB11 (EF-hand calcium binding domain 11)
- EIF2B3 (eukaryotic translation initiation factor 2B subunit gamma)
- EN1 (engrailed homeobox 1)
- EPAS1 (endothelial PAS domain protein 1)
- FERMT2 (FERM domain containing kindlin 2)
- GRM4 (glutamate metabotropic receptor 4)
- HACL2 (2-hydroxyacyl-CoA lyase 2)
- HTR3A (5-hydroxytryptamine receptor 3A)
- ICAM2 (intercellular adhesion molecule 2)
- IMPDH1 (inosine monophosphate dehydrogenase 1)
- ITGB5 (integrin subunit beta 5)
- KRT31 (keratin 31)
- LGALS8 (galectin 8)
- MMP1 (matrix metallopeptidase 1)
- MOCS2 (molybdenum cofactor synthesis 2)
- PIGH (phosphatidylinositol glycan anchor biosynthesis class H)
- PTPN6 (protein tyrosine phosphatase non-receptor type 6)
- PTPRC (protein tyrosine phosphatase receptor type C)
- SOX11 (SRY-box transcription factor 11)
- ZNF783 (zinc finger protein 783)
- ZNF787 (zinc finger protein 787)
- ZNF79 (zinc finger protein 79)
- ZNHIT2 (zinc finger HIT-type containing 2)
- ZNHIT3 (zinc finger HIT-type containing 3)
- ZNHIT6 (zinc finger HIT-type containing 6)
- ZSCAN12 (zinc finger and SCAN domain containing 12)
- ZYX (zyxin)

Down-regulated or lower (49):
ABHD2, AHNAK, AKTIP, ANKRA2, APOE, ARHGAP32, ARHGAP33, ASB4, ATF5, ATP6V0C, BNC2, C14orf93, CACNA1I, CACYBP, CCDC40, CCHCR1, CCL18, CD320, CD47, CLDN18, CLEC7A, CREB1, CSF2RA, DCAF6, DCK,
DCP1A, DNAH3, DPT, EIF5A, ELAVL4, ENGASE, EVA1B, FGA, GGA1, GINS2, HBB, HOXA11, IKBKB, JPT2, MISP, NRIP1, NUCB2, POLG2, STK10, TCAF1, TMCO1, TP53BP1, ZNF821, ZNF83
